Organism: Homo sapiens
Source: Harmonizome dataset Tahoe Therapeutics Tahoe 100M Perturbation Atlas
Set type: drug perturbation
Association: gene-drug perturbation associations by differential expression of gene following drug perturbation
Measurement: gene expression by RNA-seq

Increased expression (100):
- AHNAK (AHNAK nucleoprotein)
- PLOD2 (procollagen-lysine,2-oxoglutarate 5-dioxygenase 2)
- ENO1 (enolase 1)
- JUN (Jun proto-oncogene, AP-1 transcription factor subunit)
- ASPH (aspartate beta-hydroxylase)
- LDHA (lactate dehydrogenase A)
- ABL2 (ABL proto-oncogene 2, non-receptor tyrosine kinase)
- HSP90AA1 (heat shock protein 90 alpha family class A member 1)
- INTS6 (integrator complex subunit 6)
- NDRG1 (N-myc downstream regulated 1)
- CD44 (CD44 molecule (IN blood group))
- NAV2 (neuron navigator 2)
- AKAP12 (A-kinase anchoring protein 12)
- MYH9 (myosin heavy chain 9)
- HSP90AB1 (heat shock protein 90 alpha family class B member 1)
- ANXA2 (annexin A2)
- NEDD4L (NEDD4 like E3 ubiquitin protein ligase)
- FLNA (filamin A)
- GBE1 (1,4-alpha-glucan branching enzyme 1)
- EEF2 (eukaryotic translation elongation factor 2)
- ADM (adrenomedullin)
- ANXA1 (annexin A1)
- RPS27A (ribosomal protein S27a)
- LAMC1 (laminin subunit gamma 1)
- POTEF (POTE ankyrin domain family member F)
- TMSB10 (thymosin beta 10)
- ZSWIM6 (zinc finger SWIM-type containing 6)
- FLNB (filamin B)
- ABCA1 (ATP binding cassette subfamily A member 1)
- RPS3 (ribosomal protein S3)
- ITGB1 (integrin subunit beta 1)
- MT2A (metallothionein 2A)
- SLIT2 (slit guidance ligand 2)
- RND3 (Rho family GTPase 3)
- CALU (calumenin)
- VIM (vimentin)
- TLE4 (TLE family member 4, transcriptional corepressor)
- DYNC1H1 (dynein cytoplasmic 1 heavy chain 1)
- TPT1 (tumor protein, translationally-controlled 1)
- ACTG1 (actin gamma 1)
- EGFR (epidermal growth factor receptor)
- DSCAM (DS cell adhesion molecule)
- HSPH1 (heat shock protein family H (Hsp110) member 1)
- MCL1 (MCL1 apoptosis regulator, BCL2 family member)
- HIVEP2 (HIVEP zinc finger 2)
- MYO10 (myosin X)
- DTNA (dystrobrevin alpha)
- MLPH (melanophilin)
- COL5A1 (collagen type V alpha 1 chain)
- PPP1R15A (protein phosphatase 1 regulatory subunit 15A)
- PTPRF (protein tyrosine phosphatase receptor type F)
- ATXN1 (ataxin 1)
- RUNX1 (RUNX family transcription factor 1)
- APP (amyloid beta precursor protein)
- SPTAN1 (spectrin alpha, non-erythrocytic 1)
- FARP1 (FERM, ARH/RhoGEF and pleckstrin domain protein 1)
- ZNF841 (zinc finger protein 841)
- DST (dystonin)
- ATAD2 (ATPase family AAA domain containing 2)
- NAP1L1 (nucleosome assembly protein 1 like 1)
- ENO2 (enolase 2)
- ABTB2 (ankyrin repeat and BTB domain containing 2)
- ETS1 (ETS proto-oncogene 1, transcription factor)
- BRD2 (bromodomain containing 2)
- ACTN4 (actinin alpha 4)
- PSMD2 (proteasome 26S subunit ubiquitin receptor, non-ATPase 2)
- RAB7A (RAB7A, member RAS oncogene family)
- MAP4K4 (mitogen-activated protein kinase kinase kinase kinase 4)
- CEP250 (centrosomal protein 250)
- EIF4A2 (eukaryotic translation initiation factor 4A2)
- PODXL (podocalyxin like)
- DNAJC5 (DnaJ heat shock protein family (Hsp40) member C5)
- SIPA1L1 (signal induced proliferation associated 1 like 1)
- PTPN14 (protein tyrosine phosphatase non-receptor type 14)
- SPOCK1 (SPARC (osteonectin), cwcv and kazal like domains proteoglycan 1)
- HDAC9 (histone deacetylase 9)
- CALM1 (calmodulin 1)
- DIAPH2 (diaphanous related formin 2)
- ZFP36L1 (ZFP36 like 1 zinc finger CCCH-type)
- TANC2 (tetratricopeptide repeat, ankyrin repeat and coiled-coil containing 2)
- WDR1 (WD repeat domain 1)
- BCAR3 (BCAR3 adaptor protein, NSP family member)
- CAPN2 (calpain 2)
- ERBIN (erbb2 interacting protein)
- FNDC3B (fibronectin type III domain containing 3B)
- CD59 (CD59 molecule (CD59 blood group))
- ASAP1 (ArfGAP with SH3 domain, ankyrin repeat and PH domain 1)
- PRELID2 (PRELI domain containing 2)
- PPFIBP1 (PPFIB scaffold protein 1)
- TNFAIP3 (TNF alpha induced protein 3)
- NASP (nuclear autoantigenic sperm protein)
- MYL6 (myosin light chain 6)
- BAZ1A (bromodomain adjacent to zinc finger domain 1A)
- PALM2AKAP2 (PALM2 and AKAP2 fusion)
- PCLO (piccolo presynaptic cytomatrix protein)
- NABP1 (nucleic acid binding protein 1)
- GLIPR1 (GLI pathogenesis related 1)
- SERBP1 (SERPINE1 mRNA binding protein 1)
- GALNT18 (polypeptide N-acetylgalactosaminyltransferase 18)
- FAM107B (family with sequence similarity 107 member B)

Decreased expression (100):
HSPA5 HLA-B UGCG SLC12A8 NAMPT ABI3BP FTL B4GALT5 ATP13A3 B2M SEC61A1 IGFBP3 RPS6 FN1 GOLGA4 DLG1 FTH1 TXNRD1 PHLDB2 PDIA3 POSTN CCBE1 IFI6 KPNB1 HSP90B1
PTMA PPME1 F3 YWHAZ CTSD MAP4 SULF1 RHOBTB3 RPLP2 OSMR CBFA2T2 PTPN12 GLIS3 SAMD12 PLCB4 HLA-A GAPDH PFN1 SBF2 DEK HIF1A RPL35A PTBP3 STAU1 DIAPH3
COPB1 MKI67 TUBB MT1X NALF1 TGFB2 USP14 ZXDC MAP1B TOP2A AFAP1 CENPF ANXA5 HNRNPU ARF4 ARFGEF2 BMPR2 GNAS RPL35 ITCH TMEM41B TMEM178B PIK3C2A SCAF11 SUCO
SETD5 ANKRD10 TFG DPYD CALM2 SOD2 FOSL1 NUCKS1 TPD52 RPS13 CLTC COG5 KHDRBS1 SF3B2 ZFR UBE2R2 APBB2 IFITM3 PTPN1 ZBTB20 ZNF148 NUP58 DPM1 GRAMD2B IL6ST

Set: Ropivacaine (hydrochloride monohydrate)_J82
Ropivacaine (hydrochloride monohydrate) perturbation in J82 cell line (Tahoe Therapeutics)
